# Egfr druginhibition mouse GSE27640 sample 1910

Organism: Mus musculus
Source: Enrichr library Gene Perturbations from GEO
Set type: genes differentially expressed after knockdown, knockout, mutation or overexpression of the named gene
Resource: http://www.ncbi.nlm.nih.gov/geo/

Up-regulated or higher (299):
Abcb4, Abcc3, Abcd3, Abhd14b, Acaa1a, Acaa1b, Acaa2, Acadm, Acads, Acadvl, Aco2, Acot1, Acot3, Acss2, Adh1, Adk, Agxt, Akr1c19, Akr7a5, Aldh1l1, Aldh2, Aldh3a2, Aldh4a1, Aldob, Anapc13,
Aplp2, Apoa2, Apoc1, Apoc3, Apoe, Apol9b, Aprt, Aqp11, Aqp9, Arg1, Arl6ip1, Asgr1, Asl, Ass1, Atp5f1b, Atp5f1c, Atp5mc1, Atp5mc3, Atp5mf, Atp5pb, Atraid, Azgp1, B2m, Bgn, Bhmt2,
Bloc1s1, Bola3, C2, C3, C8g, C9, Ca3, Cat, Ccl9, Ccs, Cd1d1, Cd59a, Cd74, Cdc42ep4, Cdhr5, Ces1d, Cfi, Cideb, Clu, Coasy, Coq9, Cox5b, Cox6a1, Cox6b1, Cox7c,
Cox8a, Cpt2, Cst3, Scp2, Cyb5b, Cyb5r3, Cyc1, Cyp1a2, Cyp27a1, Cyp2a12, Cyp2b13, Cyp2b23, Cyp2b9, Cyp2c70, Cyp2d10, Cyp2d26, Cyp2e1, Cyp2f2, Cyp3a11, Cyp3a25, Cyp4a14, Cyp4a31, Cyp7a1, Dbi, Dbp,
Dcxr, Ddah1, Dennd2b, Dhcr24, Gpt, Dpp4, Dynlrb1, Ech1, Echs1, Eci1, Elovl5, Elovl6, Eno1, Ephx1, Etfb, Ethe1, F10, Fads1, Fads2, Fah, Fbp1, Fcgrt, Fetub, Fmo1, Fndc10,
Foxq1, Gabarapl1, Galm, Gamt, Gapdh, Gchfr, Rgs16, Ggnbp2, Gls2, Gnmt, Got2, Gpt2, Gpx1, Gsta3, Gsta4, Gstk1, Gstm1, Gstm2, Gstt1, Gstz1, Gucd1, Gulo, H2-T10, H2bc11, H6pd,
Haao, Hamp2, Hebp1, Hibadh, Higd2a, Hint2, HIST1H2AP, Hmgcl, Hmgcs1, Hmgcs2, Hp, Hpd, Hpx, Hsd17b11, Hsd17b4, Hspb8, Htatip2, Hyal2, Idh3b, Ifi27, Igfbp4, Immp2l, Inmt, Iscu, Itm2b,
Bri3, Ivd, Khk, Klf9, Kng1, Lamp1, Lcat, Ly6a, Ly6e, Lyz1, Man2a1, Man2b1, Mat1a, Mbl1, Mcee, Mgst1, Mknk2, Mrpl12, Mrps24, Mt1, Psap, Nadk, Ndufa1, Ndufa10, Ndufa13,
Ndufa7, Ndufa9, Ndufb6, Ndufb8, Ndufc1, Ndufs6, Ndufs8, Ndufv1, Nipsnap1, Nr1h4, Orm1, Orm2, Osgin1, Pank1, Pbld2, Pcbd2, Pcyox1, Pex11a, Plpp3, Pnpla2, Pon1, Ppm1a, Ppp1ca, Prelid1, Prodh,
Prodh2, Pttg1ip, Pxmp2, Rapgef4, Rarres2, Rdh7, Rdh9, Reep6, Rhou, Rida, Rnase4, Rnaset2b, Rnf19a, S100a1, Sar1b, Sds, Scd1, Selenbp1, Selenop, Sephs2, Serpina3n, Serpina6, Serpinf1, Serping1, Slc22a1,
Slc25a10, Slc25a47, Slc25a5, Slc27a2, Slc27a5, Slc38a3, Slc47a1, Slc67a1, Slc6a12, Slc6a13, Spg7, Spon2, Spp2, St3gal5, Suclg2, Suds3, Sult1a1, Supt4b, Taldo1, Tecr, Tmbim6, Tmem120a, Tmem147, Tmem205, Tmem223,
Tmem242, Tmem256, Tmem59, Ttc36, Ttr, Tufm, Txnip, Ubb, Ubb-ps, Ugt1a10, Ugt2b36, Ugt3a2, Uox, Upb1, Uqcr10, Uqcr11, Uqcrc1, Uqcrc2, Vps28, Vtn, Wbp1l, Wbp2, Xbp1, Zyx

Down-regulated or lower (301):
Aars1, Abcg5, Abcg8, Acly, Actb, Agpat2, Ahsg, Alad, Alas1, Ambp, Amfr, Anxa2, Anxa5, Aox3, Apoa1, Arf1, Arpc5, Aspdh, Atox1, Atp1a1, Atp5mj, Atp6ap1, Atp6v1f, Bag1, Bag3,
Blvrb, Bola2, Btf3, C4b, C8b, Calr, Cbs, Ccnd1, Cct4, Cd14, Cdk2ap1, Cdk2ap2, Cdo1, Cebpb, Cela1, Cers2, Ces3b, Ckb, Cldn1, Clec4g, Clptm1l, Cmpk1, Coa3, Cope, Cotl1,
Cox5a, Creld2, Cstb, Ctnna1, Cyp2c50, Cyp2c67, Cyp2d9, Cyp4a12a, Cyp7b1, Cyp8b1, Dad1, Ddit3, Dhrs1, Crp, Dnajb1, Dnttip1, Dpagt1, Dynll1, Eef1g, Egfr, Eif3d, Eif3f, Eif3g, Eif3i, Eif4g1,
Eif4h, Eif6, Elob, Erp29, Errfi1, Etf1, Fam25a, Fau, Fbl, Fbxo6, Fdps, Fga, Fgg, Fgl1, Fkbp11, Fkbp4, Foxa3, Fth1, G6pc1, Gabarap, Gars1, Gfer, Gfus, Gldc, Glo1,
Glyat, Gm6548, Grhpr, Grina, Gspt1, Gstp1, Hacd3, Hagh, Hamp, Hapln4, Hba-a1, Herpud1, Hint1, Hmgn1, Hnrnpc, Hnrnpl, Hsd11b1, Hsd17b7, Hsd3b5, Hsp90b1, Hspa8, Hspa9, Ifitm3, Igf1, Igfals,
Igtp, Il11ra1, Inhca, Irgm2, Itih1, Itih4, Jagn1, Jtb, Keg1, Krt18, Krt8, Krtcap2, Kyat1, Laptm4a, Lasp1, Lcn2, Ldha, Lgmn, Litaf, Lrg1, Lrrc59, Lrrc8d, Ly6d, Lypla2, Mcfd2,
Mcm10, Mfge8, Mfsd2a, Mif, Morf4l2, Mrpl38, Mrps12, Mrps18b, Mrps34, Mug1, Mup2, Mup20, Mup21, Mup6, Mvp, Myh9, Ndfip1, Nfil3, Ngdn, Nme1, Nme2, Nomo1, Npm1, Nrp1, Nubp1,
Nudc, Nudt7, Oat, Ost4, Ostc, P4hb, Paqr9, Pcbp1, Pcsk9, Pdia3, Pdia4, Pnpla7, Pomp, Ppa1, Ppm1b, Prdx4, Preb, Prkar1a, Prkcsh, Psma2, Psma5, Psmb3, Psmb4, Psmd4, Psme3,
Pter, Rabac1, Rnu6, Rpl12, Rpl18, Rpl23a, Rpl27, Rpl28, Rpl3, Rpl34, Rpl35, Rpl36al, Rpl37, Rpl38, Rpl41, Rpl9, Rplp1, Rpn2, Rps10, Rps12, Rps13, Rps14, Rps15, Rps17, Rps19,
Rps2, Rps20, Rps21, Rps24, Rps26, Rps27, Rps27l, Rps4x, Rps6, Rps7, Rrbp1, Rtraf, S100a11, Sat1, Scly, Sec13, Sec22b, Sec61a1, Selenos, Serp1, Serpina10, Serpina1b, Serpina1c, Serpina1d, Serpina1e,
Serpina3m, Serpina7, Serpinf2, Sgk1, Slc17a2, Mup1, Slc25a25, Slc25a39, Slc40a1, Slc6a6, Slco2a1, Sod1, Spcs3, Srm, Srsf1, Srsf2, Ss18l2, Ssr2, Ssr3, Ssr4, St6gal1, Stt3b, Tbca, Tbcb, Tfg,
Tgm2, Thyn1, Tmem126a, Tmsb4x, Tnfrsf12a, Tpm1, Tpst1, Tpst2, Tram1, Trf, Trir, Trp53inp2, Tst, Tuba1b, Tubb4b, Tubb5, Txndc15, Txndc5, Uba5, Ubc, Uqcrh, Vcp, Vkorc1, Wfdc3, Zfpm1,
Zpr1

Study: GSE27640
